Organism: Homo sapiens
Source: Harmonizome dataset CMAP Signatures of Differentially Expressed Genes for Small Molecules
Set type: small molecule perturbation
Association: gene-small molecule associations by differential expression of gene following small molecule perturbation
Measurement: gene expression by microarray

Increased expression (100):
ABCC9 ADAM22 ADGRL1 ALDH1L1 APOBEC3G AQP7 ASPHD1 B9D2 BUB1 C1QL1 CABYR CACNG4 CALD1 CASZ1 CCL27 CCNO CD101 CFHR5 CHRNA9 CLPS CNTNAP2 COPA CRTAC1 CSF1R CUZD1
DBH DENND3 DST DTNA DYRK2 ELF3 EPB41L4B FGF1 FOSL2 FOXD2 GABARAPL1 GABARAPL3 GCNT2 GNA15 HAL HCFC1 HMOX1 HOXB5 HPS1 HSPA5 HTR7P1 IFT122 IKZF5 INPP5B KLF13
KRT33A KRT8P12 LINC00216 MARK4 MXD4 NF2 NUPR1 OAS1 OLFML3 OSBPL10 OSGIN2 PAFAH2 PCOLCE PLIN2 PML PPP2R2B PRDX2 PSEN2 PTPRH PURA RGS7 RSPH14 S100A13 SARM1 SCIN
SH2D3A SIRPB1 SLC15A1 SLC19A1 SLC1A7 SLC48A1 SRD5A3 SULT1A2 SWAP70 SYNDIG1 SYNJ2 TCP11L1 TFAP4 TGFB2 TGFBI TRIM2 TSSK2 UBQLN4 UNC13A URB1 UROD UTP14A VAMP2 WSB1 XIAP

Decreased expression (100):
- ADGRG2 (adhesion G protein-coupled receptor G2)
- APLP1 (amyloid beta precursor like protein 1)
- BCL2A1 (BCL2 related protein A1)
- C1orf159 (chromosome 1 open reading frame 159)
- CDH3 (cadherin 3)
- CLDN11 (claudin 11)
- CLEC2B (C-type lectin domain family 2 member B)
- CLIP4 (CAP-Gly domain containing linker protein family member 4)
- CNN2 (calponin 2)
- COLGALT2 (collagen beta(1-O)galactosyltransferase 2)
- COPS7B (COP9 signalosome subunit 7B)
- DDX54 (DEAD-box helicase 54)
- DDX6 (DEAD-box helicase 6)
- DHX38 (DEAH-box helicase 38)
- DNAJB2 (DnaJ heat shock protein family (Hsp40) member B2)
- DNAJC22 (DnaJ heat shock protein family (Hsp40) member C22)
- ERN2 (endoplasmic reticulum to nucleus signaling 2)
- FAM86C1P (family with sequence similarity 86 member C1, pseudogene)
- FER (FER tyrosine kinase)
- FUZ (fuzzy planar cell polarity protein)
- GALE (UDP-galactose-4-epimerase)
- GALNT14 (polypeptide N-acetylgalactosaminyltransferase 14)
- GPR87 (G protein-coupled receptor 87)
- GUCY1A1 (guanylate cyclase 1 soluble subunit alpha 1)
- H1-3 (H1.3 linker histone, cluster member)
- HEMK2 (HemK methyltransferase 2, ETF1 glutamine and histone H4 lysine)
- HIVEP1 (HIVEP zinc finger 1)
- HOXA4 (homeobox A4)
- HOXC4 (homeobox C4)
- HSPA2 (heat shock protein family A (Hsp70) member 2)
- ID1 (inhibitor of DNA binding 1)
- IL4R (interleukin 4 receptor)
- IPPK (inositol-pentakisphosphate 2-kinase)
- IREB2 (iron responsive element binding protein 2)
- KCNMB3 (potassium calcium-activated channel subfamily M regulatory beta subunit 3)
- LYPLA2P1 (LYPLA2 pseudogene 1)
- MAFG (MAF bZIP transcription factor G)
- MAP3K20 (mitogen-activated protein kinase kinase kinase 20)
- MAPK3 (mitogen-activated protein kinase 3)
- MBIP (MAP3K12 binding inhibitory protein 1)
- MBTPS2 (membrane bound transcription factor peptidase, site 2)
- MCRS1 (microspherule protein 1)
- MICALL2 (MICAL like 2)
- MPDU1 (mannose-P-dolichol utilization defect 1)
- MRPS27 (mitochondrial ribosomal protein S27)
- MTERF4 (mitochondrial transcription termination factor 4)
- MTG1 (mitochondrial ribosome associated GTPase 1)
- NXPE3 (neurexophilin and PC-esterase domain family member 3)
- OGDH (oxoglutarate dehydrogenase)
- ORAI3 (ORAI calcium release-activated calcium modulator 3)
- PALMD (palmdelphin)
- PCSK7 (proprotein convertase subtilisin/kexin type 7)
- PCYT2 (phosphate cytidylyltransferase 2, ethanolamine)
- PHKG2 (phosphorylase kinase catalytic subunit gamma 2)
- PIGL (phosphatidylinositol glycan anchor biosynthesis class L)
- PLA2G4A (phospholipase A2 group IVA)
- PLCB3 (phospholipase C beta 3)
- POMT2 (protein O-mannosyltransferase 2)
- PRKCD (protein kinase C delta)
- PRMT7 (protein arginine methyltransferase 7)
- PRPH (peripherin)
- PTCD2 (pentatricopeptide repeat domain 2)
- PTDSS2 (phosphatidylserine synthase 2)
- QTRT1 (queuine tRNA-ribosyltransferase catalytic subunit 1)
- RANBP17 (RAN binding protein 17)
- RBM14 (RNA binding motif protein 14)
- RHBDF2 (rhomboid 5 homolog 2)
- RPS6KA4 (ribosomal protein S6 kinase A4)
- SDC3 (syndecan 3)
- SLC16A10 (solute carrier family 16 member 10)
- SLC46A3 (solute carrier family 46 member 3)
- SMG9 (SMG9 nonsense mediated mRNA decay factor)
- SMU1 (SMU1 DNA replication regulator and spliceosomal factor)
- SND1-IT1 (SND1 intronic transcript 1)
- SP140L (SP140 like nuclear body protein)
- SPAG4 (sperm associated antigen 4)
- SPSB1 (splA/ryanodine receptor domain and SOCS box containing 1)
- STAG3 (STAG3 cohesin complex component)
- STEEP1 (STING1 ER exit protein 1)
- SUGP1 (SURP and G-patch domain containing 1)
- TBL3 (transducin beta like 3)
- TCTN2 (tectonic family member 2)
- TFF2 (trefoil factor 2)
- TGFB3 (transforming growth factor beta 3)
- TMEM8B (transmembrane protein 8B)
- TPRA1 (transmembrane protein adipocyte associated 1)
- TRAPPC11 (trafficking protein particle complex subunit 11)
- TRAPPC13 (trafficking protein particle complex subunit 13)
- TRIM9 (tripartite motif containing 9)
- TRMT1L (tRNA methyltransferase 1L)
- TRMU (tRNA mitochondrial 2-thiouridylase)
- TSPAN15 (tetraspanin 15)
- TUBG2 (tubulin gamma 2)
- USP27X (ubiquitin specific peptidase 27 X-linked)
- YIPF1 (Yip1 domain family member 1)
- ZC3H12A (zinc finger CCCH-type containing 12A)
- ZNF253 (zinc finger protein 253)
- ZNF254 (zinc finger protein 254)
- ZNF324 (zinc finger protein 324)
- ZNF528 (zinc finger protein 528)

Gene set: propafenone-6336
